# 3d HYZ

Organism: Rattus norvegicus
Source: Enrichr library TG GATES 2020
Set type: genes differentially expressed in rat or human cells and tissues after a compound
Resource: https://toxico.nibiohn.go.jp/english/

Genes (161):
Abcc2, Abcc3, Abcc8, Ablim3, Acat2, Acp3, Adgrv1, Agxt, Akr7a3, Alas1, Aldh1a1, Aldh1l2, ALDR5, Als2cl, Amacr, Ano7, Ap1s2, Apol9a, App, Por, Armc9, Arpp19, Brcc3-ps7, Ca3, Casp4,
Ccl5, Cdca7, Cep104, Cers6, Chd1l, Cidea, Cish, Cmpk2, Cndp2, Col5a2, Cyfip2, Cyp1a1, Cyp3a23-3a1, Cyp4a1, Cyp4a8, Cyp8b1, Cyth1, Dab1, Dennd4c, Dlgap1, Dmxl1, Dusp1, Efna1, Eml4, Ephx1,
Epsti1, Fabp5, Fam117b, Fam220a, Fbxo27, Fdft1, Frzb, Gadd45b, Gdf15, Gpr137b, Gpx2, Gsr, Gsta4, Gstm2, Gstm3, Gzma, Hspb1, Hyal3, Idi1, Ifit3, Igf2bp3, Igfbp2, Il33, Irf7, IRGM1, Irx1,
Isg15, Klf6, Klrg1, Lgals3bp, Lgsn, LOC100366216, LOC100911030, LOC102546432, LOC102550606, LOC102555400, LOC102557498, LOC134484068, Lox, Lpl, Lrp5, Ly6e, Mafb, Magee1, Manba, Mast4, Mertk, Mex3b, Mgst2, Mier3, Mmgt1,
Mnd1, Ms4a6a, Msmo1, Mtmr7, MUP8, Mx1, Mx2, Mylip, NAT8F6, Nfe2l1, Nfil3, Nherf1, Oas1a, Otub2, Pdgfrb, Pira2, Plaat3, Plekhf1, Ppp1r26, Ppp2r2b, Psma7, Racgap1, Resp18, Rgs5, Ripk2,
RT1-CE5, RT1-S3, Scnn1a, Sgpl1, Slc25a25, Slc35e3, Ca1, Slc43a1, Slco1a4, Slco1a6, Spink1, Sqle, Sri, Stac3, Stbd1, Stil, Tatdn3, Tex2, Tfrc, TIC1, Tmem135, Tmem97, Tor3a, Tsc22d1, Tsku,
Tspyl4, Uba7, Ugt2a1, Ugt2b1, Usp18, Vav2, Wsb1, Zdhhc2, Zdhhc23, ZFP750
